stachydrine-1751
Homo sapiens, Harmonizome dataset CMAP Signatures of Differentially Expressed Genes for Small Molecules

Set type: small molecule perturbation
Association: gene-small molecule associations by differential expression of gene following small molecule perturbation
Measurement: gene expression by microarray

Increased expression (97):
- ACACA (acetyl-CoA carboxylase alpha)
- ACADVL (acyl-CoA dehydrogenase very long chain)
- ACAP1 (ArfGAP with coiled-coil, ankyrin repeat and PH domains 1)
- ACOT7 (acyl-CoA thioesterase 7)
- ADAM15 (ADAM metallopeptidase domain 15)
- AHNAK (AHNAK nucleoprotein)
- ARNT (aryl hydrocarbon receptor nuclear translocator)
- ASB13 (ankyrin repeat and SOCS box containing 13)
- ASGR2 (asialoglycoprotein receptor 2)
- ATAT1 (alpha tubulin acetyltransferase 1)
- BAZ2A (bromodomain adjacent to zinc finger domain 2A)
- CACNB3 (calcium voltage-gated channel auxiliary subunit beta 3)
- CACNG4 (calcium voltage-gated channel auxiliary subunit gamma 4)
- CARD9 (caspase recruitment domain family member 9)
- CBX6 (chromobox 6)
- CIITA (class II major histocompatibility complex transactivator)
- CLTCL1 (clathrin heavy chain like 1)
- CNTFR (ciliary neurotrophic factor receptor)
- COA7 (cytochrome c oxidase assembly factor 7)
- CSNK1D (casein kinase 1 delta)
- DBN1 (drebrin 1)
- DNAJC4 (DnaJ heat shock protein family (Hsp40) member C4)
- EDA (ectodysplasin A)
- EHD1 (EH domain containing 1)
- EHMT2 (euchromatic histone lysine methyltransferase 2)
- EPHB2 (EPH receptor B2)
- FAM174C (family with sequence similarity 174 member C)
- FANCA (FA complementation group A)
- FEM1B (fem-1 homolog B)
- FH (fumarate hydratase)
- FKBP2 (FKBP prolyl isomerase 2)
- GATD3 (glutamine amidotransferase class 1 domain containing 3)
- GLRX3 (glutaredoxin 3)
- GPLD1 (glycosylphosphatidylinositol specific phospholipase D1)
- HAAO (3-hydroxyanthranilate 3,4-dioxygenase)
- HP (haptoglobin)
- HPS4 (HPS4 biogenesis of lysosomal organelles complex 3 subunit 2)
- IFITM3 (interferon induced transmembrane protein 3)
- IL24 (interleukin 24)
- KLHL3 (kelch like family member 3)
- LAMP5 (lysosome associated membrane protein 5)
- LENEP (lens epithelial protein)
- LILRB3 (leukocyte immunoglobulin like receptor B3)
- LRP3 (LDL receptor related protein 3)
- LRRN2 (leucine rich repeat neuronal 2)
- LSM12 (LSM12 homolog)
- LUZP1 (leucine zipper protein 1)
- MFSD12 (major facilitator superfamily domain containing 12)
- MINK1 (misshapen like kinase 1)
- MMACHC (metabolism of cobalamin associated C)
- MT3 (metallothionein 3)
- MYL6 (myosin light chain 6)
- NDRG2 (NDRG family member 2)
- NFKBIB (NFKB inhibitor beta)
- NPEPL1 (aminopeptidase like 1)
- NR4A1 (nuclear receptor subfamily 4 group A member 1)
- OGFR (opioid growth factor receptor)
- PACC1 (proton activated chloride channel 1)
- PAFAH1B3 (platelet activating factor acetylhydrolase 1b catalytic subunit 3)
- PATZ1 (POZ/BTB and AT hook containing zinc finger 1)
- PCNX1 (pecanex 1)
- PDCD4 (programmed cell death 4)
- PHB1 (prohibitin 1)
- PITPNA (phosphatidylinositol transfer protein alpha)
- PLCB2 (phospholipase C beta 2)
- PPFIA1 (PPFI scaffold protein A1)
- PRDX2 (peroxiredoxin 2)
- PSG4 (pregnancy specific beta-1-glycoprotein 4)
- PTGDS (prostaglandin D2 synthase)
- PTMA (prothymosin alpha)
- RBCK1 (RANBP2-type and C3HC4-type zinc finger containing 1)
- RCC1L (RCC1 like)
- RHPN1-AS1 (RHPN1 antisense RNA 1)
- SCAPER (S-phase cyclin A associated protein in the ER)
- SEMA4G (semaphorin 4G)
- SETDB1 (SET domain bifurcated histone lysine methyltransferase 1)
- SF3A2 (splicing factor 3a subunit 2)
- SIGMAR1 (sigma receptor chaperone 1)
- SLC25A24 (solute carrier family 25 member 24)
- SPG7 (SPG7 matrix AAA peptidase subunit, paraplegin)
- SRRT (serrate, RNA effector molecule)
- ST6GALNAC4 (ST6 N-acetylgalactosaminide alpha-2,6-sialyltransferase 4)
- STAP2 (signal transducing adaptor family member 2)
- SUGP1 (SURP and G-patch domain containing 1)
- TAF1C (TATA-box binding protein associated factor, RNA polymerase I subunit C)
- TBC1D29P (TBC1 domain family member 29, pseudogene)
- TMEM80 (transmembrane protein 80)
- TNFRSF21 (TNF receptor superfamily member 21)
- TRMT61A (tRNA methyltransferase 61A)
- TUBB3 (tubulin beta 3 class III)
- ZBTB44 (zinc finger and BTB domain containing 44)
- ZER1 (zyg-11 related cell cycle regulator)
- ZNF250 (zinc finger protein 250)
- ZNF419 (zinc finger protein 419)
- ZNF518A (zinc finger protein 518A)
- ZNHIT2 (zinc finger HIT-type containing 2)
- ZNRD2 (zinc ribbon domain containing 2)

Decreased expression (99):
- ABHD3 (abhydrolase domain containing 3, phospholipase)
- ACP6 (acid phosphatase 6, lysophosphatidic)
- ADAM10 (ADAM metallopeptidase domain 10)
- AGL (amylo-alpha-1,6-glucosidase and 4-alpha-glucanotransferase)
- AIDA (axin interactor, dorsalization associated)
- ANKRD40 (ankyrin repeat domain 40)
- ASB8 (ankyrin repeat and SOCS box containing 8)
- ATAD5 (ATPase family AAA domain containing 5)
- AZI2 (5-azacytidine induced 2)
- BARD1 (BRCA1 associated RING domain 1)
- C1orf54 (chromosome 1 open reading frame 54)
- CAPN15 (calpain 15)
- CASP8AP2 (caspase 8 associated protein 2)
- CCDC25 (coiled-coil domain containing 25)
- CCDC47 (coiled-coil domain containing 47)
- CCDC6 (coiled-coil domain containing 6)
- CD151 (CD151 molecule (Raph blood group))
- CD302 (CD302 molecule)
- CDCA3 (cell division cycle associated 3)
- CEP83 (centrosomal protein 83)
- CHST10 (carbohydrate sulfotransferase 10)
- CHST4 (carbohydrate sulfotransferase 4)
- CISD1 (CDGSH iron sulfur domain 1)
- CMAS (cytidine monophosphate N-acetylneuraminic acid synthetase)
- CNP (2',3'-cyclic nucleotide 3' phosphodiesterase)
- COMMD10 (COMM domain containing 10)
- COMMD8 (COMM domain containing 8)
- CPOX (coproporphyrinogen oxidase)
- CS (citrate synthase)
- DENND4A (DENN domain containing 4A)
- EDEM2 (ER degradation enhancing alpha-mannosidase like protein 2)
- EIF2AK3 (eukaryotic translation initiation factor 2 alpha kinase 3)
- EXOC5 (exocyst complex component 5)
- FAM222B (family with sequence similarity 222 member B)
- FMO4 (flavin containing dimethylaniline monoxygenase 4)
- GPATCH2 (G-patch domain containing 2)
- HACD2 (3-hydroxyacyl-CoA dehydratase 2)
- HELLS (helicase, lymphoid specific)
- HIRA (histone cell cycle regulator)
- HOOK2 (hook microtubule tethering protein 2)
- ITGAV (integrin subunit alpha V)
- ITPRID2 (ITPR interacting domain containing 2)
- JMJD1C (jumonji domain containing 1C)
- KATNBL1 (katanin regulatory subunit B1 like 1)
- KDM7A (lysine demethylase 7A)
- LINC00339 (long independently transcribed non-coding RNA 339)
- LMNB1 (lamin B1)
- LPCAT1 (lysophosphatidylcholine acyltransferase 1)
- LXN (latexin)
- MED23 (mediator complex subunit 23)
- MFSD11 (major facilitator superfamily domain containing 11)
- MGA (MAX dimerization protein MGA)
- MKNK1 (MAPK interacting serine/threonine kinase 1)
- MPP3 (MAGUK p55 scaffold protein 3)
- NDC1 (NDC1 transmembrane nucleoporin)
- NDUFA1 (NADH:ubiquinone oxidoreductase subunit A1)
- NEAT1 (nuclear paraspeckle assembly transcript 1)
- NECAB3 (N-terminal EF-hand calcium binding protein 3)
- NEDD8 (NEDD8 ubiquitin like modifier)
- NRAS (NRAS proto-oncogene, GTPase)
- NRBP1 (nuclear receptor binding protein 1)
- NUP93 (nucleoporin 93)
- ORC2 (origin recognition complex subunit 2)
- PANX1 (pannexin 1)
- PAQR3 (progestin and adipoQ receptor family member 3)
- PARG (poly(ADP-ribose) glycohydrolase)
- PARP12 (poly(ADP-ribose) polymerase family member 12)
- PCMTD2 (protein-L-isoaspartate (D-aspartate) O-methyltransferase domain containing 2)
- PDSS2 (decaprenyl diphosphate synthase subunit 2)
- POGK (pogo transposable element derived with KRAB domain)
- PPRC1 (PPARG related coactivator 1)
- PRKAB2 (protein kinase AMP-activated non-catalytic subunit beta 2)
- PSMC6 (proteasome 26S subunit, ATPase 6)
- PWP2 (PWP2 small subunit processome component)
- RARS1 (arginyl-tRNA synthetase 1)
- RCBTB2 (RCC1 and BTB domain containing protein 2)
- RNF170 (ring finger protein 170)
- SIRT6 (sirtuin 6)
- SLC25A40 (solute carrier family 25 member 40)
- SLC39A1 (solute carrier family 39 member 1)
- SMNDC1 (survival motor neuron domain containing 1)
- SRGAP2 (SLIT-ROBO Rho GTPase activating protein 2)
- STRA13
- TAF12 (TATA-box binding protein associated factor 12)
- TBL1XR1 (TBL1X/Y related 1)
- TCTN2 (tectonic family member 2)
- THAP12 (THAP domain containing 12)
- TIAM2 (TIAM Rac1 associated GEF 2)
- TMEM14A (transmembrane protein 14A)
- TMEM39A (transmembrane protein 39A)
- TNKS2 (tankyrase 2)
- TOPORS (TOP1 binding arginine/serine rich protein, E3 ubiquitin ligase)
- TRHDE (thyrotropin releasing hormone degrading enzyme)
- UFSP2 (UFM1 specific peptidase 2)
- VASP (vasodilator stimulated phosphoprotein)
- XRCC1 (X-ray repair cross complementing 1)
- YIPF1 (Yip1 domain family member 1)
- ZNF536 (zinc finger protein 536)
- ZW10 (zw10 kinetochore protein)
